Gene list: PKC412 ZR751 1uM-6hrs GSE63721
Species: Homo sapiens
Database: Enrichr library RNA-Seq Disease Gene and Drug Signatures from GEO
Study: GSE63721
Set type: genes differentially expressed between conditions of a GEO RNA-seq study
Resource: http://www.ncbi.nlm.nih.gov/geo/

Up-regulated or higher (497):
TC2N, RUSC1, AP2M1, LITAF, COPA, SMOC2, CDK2AP2, LAPTM4B, MST1R, PREB, TOB1, CD9, HS6ST1, EIF4G2, JUP, KLC2, PRXL2B, APEX1, SFXN3, YWHAH, NOMO1, SLC7A5, GABARAPL1, PDK2, CITED2,
CTSA, CANT1, PLXNA3, GDPD5, TUBB, ETS2, HSPA5, ACADVL, NFKBIA, MEF2D, SLC16A3, SF3B2, XBP1, EVA1C, TAPBP, SUMF2, MACROH2A1, RGL3, ENDOD1, EIF4G1, JOSD1, LRRC59, LRP10, TSC22D1, TUBB4B,
C3, LTAP1, TLCD1, MT-ATP6, SLC3A2, SIGMAR1, APH1A, EEF1A2, NBL1, PSMD8, ATP1B3, ZBED1, NAGK, PSMA6, ASS1, MYO1C, AKR1C2, SYNGR2, MVD, SLC25A6, CLSTN3, QARS, BHLHE40, FOXM1, TNIP1,
LRIG1, NOC2L, RNF4, LDHA, VAT1, DHCR7, ADIPOR2, PIGS, AGRN, RHOF, PKM, LMNA, BAG1, RETREG2, STAT6, OSBPL5, DDX39B, MT-ND4L, TBC1D9B, TYMP, ODC1, TKT, CLIC6, MTATP6P1, ATP2A2,
CTNNA1, SLC35E2B, SPINT1, PFKL, OS9, NPEPPS, CTSD, YBX1, RAB5C, DNAJA3, ATP6V1G1, JPT2, FAM20C, MSMO1, UBAP2L, RP11-371A22, MAPK8IP2, FLNA, TIMP2, WBP1, RBM3, PABPC4, PRKAR1A, RPS16, EIF3C,
IRF6, MT-ND3, VCP, SSH3, DUSP1, SEC16A, TMEM9, SND1, NONO, MT-ND2, IER5, GNA12, AKAP13, SH3GLB2, EIF2S3, CYB561, RTL10, FBLN5, WIPI2, GNG4, DCAF11, HNRNPA0, MT-CO2, MARK2, PISD,
FLII, SF3B3, EEF1A1P5, IGFBP5, KPNA2, PTPRF, CSNK1D, LAMB2, PCBP2, KCNE4, GAPDH, RELB, BZW2, SDF4, GGA2, SMIM14, PEX11B, SRPRA, CALM3, ISG20, NFKB2, CH507-42P11, SH3BP5, ADORA1, PGAM1,
LYPD6B, PTGES, IL32, NSMF, GANAB, GRN, TAP1, RNF7, UBFD1, NAXD, UNG, TACC2, WDR1, HLA-C, MRPL49, CASP9, ITGB5, NFE2L1, PYCR2, RALBP1, FLNB, SMARCA2, RPLP0, NCSTN, ACLY,
SLC2A1, P3H4, CCN5, ARHGDIB, CLPTM1, EXOC7, AKT2, APP, CDC37, RHOV, AURKA, COL1A1, PIEZO1, BLTP2, B4GALT1, CPT1A, MT-ND6, ACSF2, CRABP2, MTMR4, AVPI1, GNL3, FBLN2, POLDIP2, CLK3,
RBMX, GRINA, SPATA20, GYS1, PRMT5, MTND4P12, CA12, BPIFB1, CAPN1, PPT1, TUBA1A, PSMD2, AARS1, ADAMTS15, POLR2A, NCOR2, ID1, NHERF1, PLEC, RANGAP1, MFN2, SERINC2, RPL3, TMEM120B, TBL1X,
GNAS, EMD, TM9SF4, ATF6, CNN2, HLA-E, ATN1, MT-CYB, MT-ND1, EML2, ZDHHC9, TRAF2, SIAH2, TGFBR1, KCNK15, MT-ND5, SEMA3B, BRF2, SURF4, SYNGR3, ARF3, FOSL2, MTRNR2L12, ZNF687, ARF1,
SLC44A4, ABCC11, NOP2, RPS2P5, CPE, TMBIM6, ZNF581, TNFAIP1, GPS1, HYOU1, IGF1R, DDB1, U2AF2, ENTPD6, TUFM, TSPAN1, EEF2K, SELENBP1, TSC22D3, CGA, ERGIC1, LGALS3BP, TNFRSF10B, CSRP1, NSDHL,
CYFIP1, EEF2, PTPN6, EIF4H, WDR45B, EIF3D, EEF1A1, AKT1, TSPAN13, STK40, ST3GAL1, MEPCE, FBLN1, UBB, BAG6, ATP6AP1, RHOB, TCIRG1, DAP, SCNN1A, GTF2F1, TFF1, UBA1, CANX, CREM,
MRPL10, RPS6KB2, SPDEF, APLP2, HSPA8, PLK1, MCCC2, P4HB, MAPK3, HOXC10, DBNDD2, TRAF7, RCAN1, MUC5B, CDK16, HNRNPUL2-BSCL2, DCAF7, PSAP, EZR, RMND5B, MT-ND4, ADRA2A, CNDP2, CHPF, IRS2,
ELAPOR1, IGSF8, GORASP2, CORO1B, SEC14L2, NR1H2, TNRC18, BAG3, EFNA1, S100P, ATP5F1B, SF1, DHRSX, RAB25, DDR1, HK1, FBXW5, FKBP10, UPF1, HNRNPL, INO80B-WBP1, ADIPOR1, CCT3, CHMP1B, GNB2,
RP11-295K3, MYH9, FGFRL1, AP3D1, ADAM15, PTP4A1, PROM2, FBXO7, ITPR3, CTSB, PGK1, PHB2, CD81, FKBP9, RBM4, NOMO3, ST3GAL4, HDLBP, NR4A1, NIPSNAP1, CCNI, CHP1, EIF4A1, RHOA, SLC50A1,
AP2A1, RUSF1, FUS, PFKP, GREB1, ITGA3, SMOC1, PGAP6, ACACB, AEN, PTPN1, HGSNAT, TXNIP, AHCY, USP36, SARAF, FASN, MGAT5B, RACK1, CHMP5, MYO5B, NAT9, MT-CO3, NCCRP1, PDXDC1,
TMBIM1, SLC25A5, PIM3, GRK2, SNRNP200, FDFT1, VPS11, NINJ1, PPP1R9B, ANXA11, TPD52L2, RAB3D, PYGB, NUMA1, HAGH, HNRNPC, GNAI2, ATP1A1, TRIM28, MISP, SLC39A6, PIGT, TUBA1C, SH3PXD2B, PYCR1,
GLUL, MAGED2, TP53INP2, DDOST, HNRNPUL1, CYC1, PGD, SAT1, ATP2A3, ENO1, CHTOP, RORC, GDI1, EPAS1, CDKN1A, OXA1L, IDI1, OBSL1, DLG5, PITPNM1, MYH14, CTNNB1, RER1, TUBG1, APEH,
PIP4K2C, IER3, GRAMD1A, HNRNPA1, QSOX1, SEZ6L2, VPS18, CREB3L1, PRKCSH, COPG1, HNRNPH1, ERBB2, TOB2, TMC4, MAPKAPK2, LSM10, DUSP16, CDK5RAP3, HLA-B, ARFIP2, ID3, AMFR

Down-regulated or lower (498):
ACTB, ACTG1, ADIRF, AGR2, AHNAK, ALCAM, ALYREF, ANAPC11, ANP32B, ANXA2, AP003419, AP2B1, AP2S1, APRT, ARPC3, ARPC4, ATIC, ATOX1, ATP1B1, ATP5F1A, ATP5F1E, ATP5IF1, ATP5MC1, ATP5MC2, ATP5ME,
ATP5MF, ATP5MG, ATP5MJ, ATP5MK, ATP5PD, ATP5PO, ATP6V0B, ATP6V0E1, ATP6V1E1, AURKAIP1, AZGP1, B2M, BANF1, BCAP31, BCL2L1, BLVRA, BLVRB, BOLA2B, BPNT1, BRK1, BSG, BST2, BTF3, C12orf57, CABLES1,
CACNG4, CALM1, CALM2, CAPNS1, CBX3, CCDC6, CCL28, CCND1, CCT4, CCT7, CCT8, CD24, CD47, CD63, CDC42EP1, CDC42SE1, CDH1, CDK4, CDV3, CFL1, CHCHD2, CHLSN, CHMP4B, CKB, CKS1B,
CLDN3, CLDN4, CLN3, CLTA, CLTB, CLTC, CLU, CNOT12, COPS9, COX4I1, COX5A, COX5B, COX6A1, COX6B1, COX6C, COX7A2, COX7B, COX7C, COXFA4, CRIP1, CSDE1, CSE1L, CTB-63M22, CTTN, CXXC5,
DBI, DCTPP1, DCXR, DDX1, DDX6, DEGS2, DHCR24, DLG3, DNAJB1, DNAJC1, DNAJC7, DNAJC8, DSTN, DYNC1H1, DYNC2I2, DYNLL1, DYNLL2, EBP, ECHS1, EEF1B2, EEF1D, EEIG1, EGLN2, EIF2S2, EIF3E,
EIF3K, EIF4B, EIF4EBP1, EIF5B, ELF3, ELOB, ELOC, ELP2, EMC3, EMG1, EMP2, ENC1, ENSA, EPCAM, EPRS1, EPS8L1, ERBB3, ERP29, FAM174C, FAU, FBL, FH, FKBP4, FOXA3, FOXI1,
FTH1, FTL, FXYD3, GABARAP, GADD45GIP1, GALNT6, GARS1, GATA3, GDI2, GIPC1, GPRC5A, GTF3A, GUCD1, GUK1, H2AC18, H2AJ, H2AZ1, H3-3B, HCFC1R1, HDGF, HINT1, HMGN2, HMOX1, HNRNPA2B1, HNRNPM,
HSP90AA1, HSP90B1, HSPA4, HSPB1, HSPD1, HSPE1, IARS2, IGFBP4, ILRUN, INAVA, INHBB, ITFG2, JPT1, JTB, KRT18, KRT19, KRT80, KRTCAP2, KTN1, LAGE3, LAMTOR2, LCN2, LGALS8, LRPPRC, LSR,
LTO1, LUC7L3, LY6E, LYPLA2, MCL1, METRN, MGP, MIF, MKI67, MLF2, MLPH, MRPL11, MRPL20, MRPL21, MRPL27, MRPL51, MRPL55, MRPS24, MRPS34, MTND1P23, MTRNR2L1, MTRNR2L10, MTRNR2L11, MTRNR2L6, MTRNR2L8,
MTX1, MUC1, MYL12A, MYL12B, MYL6, MZT2B, NACA, NAP1L1, NAP1L4, NAXE, NDUFA1, NDUFA11, NDUFA13, NDUFA2, NDUFA3, NDUFAB1, NDUFAF8, NDUFB1, NDUFB10, NDUFB11, NDUFB2, NDUFB9, NDUFS5, NDUFS6, NDUFS8,
NDUFV2, NENF, NHSL3, NME1, NME2, NPC2, NPM1, NR2F6, NUCKS1, NUCLEOLIN, OAZ1, PABPN1, PARK7, PDIA3, PDXK, PEG10, PFDN5, PFN1, PHB1, PHLDA3, PIK3R3, PKMYT1, PLCD3, PLEKHA6, PLEKHS1,
POLD4, PPA1, PPDPF, PPIA, PPP4C, PPP6R3, PRDX1, PRDX5, PRDX6, PRR13, PRR15L, PRRC2C, PRSS22, PRSS8, PSMA2, PSMA4, PSMA5, PSMB1, PSMB2, PSMB3, PSMB4, PSMC1, PSMC3, PSMC5, PSMD1,
PSMD4, PSME2, PTMS, PYCARD, RAB11A, RAB11FIP1, RAB13, RAB1B, RAC1, RANBP1, RARA, RBM8A, REEP5, RHOC, RHOD, RNF181, RNF213, ROMO1, RP11-466H18, RP11-572P18, RP11-641D5, RPA3, RPL10A, RPL11, RPL12,
RPL13, RPL13A, RPL14, RPL17, RPL18, RPL18A, RPL19, RPL21, RPL22, RPL23, RPL23A, RPL23AP42, RPL24, RPL26, RPL27, RPL27A, RPL28, RPL29, RPL30, RPL31, RPL32, RPL34, RPL35, RPL35A, RPL36,
RPL36A, RPL36A-HNRNPH2, RPL36AL, RPL37, RPL37A, RPL38, RPL39, RPL3P4, RPL4, RPL41, RPL5, RPL6, RPL7, RPL8, RPL9, RPLP1, RPLP2, RPS10, RPS11, RPS12, RPS13, RPS14, RPS15, RPS15A, RPS17,
RPS18, RPS19, RPS2, RPS20, RPS21, RPS23, RPS24, RPS25, RPS26, RPS27, RPS27A, RPS27L, RPS28, RPS29, RPS3, RPS3A, RPS4X, RPS5, RPS6, RPS7, RPS8, RPS9, RPSA, RSL1D1, RTRAF,
S100A10, S100A11, S100A13, S100A14, S100A16, S100A6, S100A7, S100A8, S100A9, SAA1, SAA2, SCGB1D2, SCGB2A2, SDC4, SEC61G, SEM1, SEPHS2, SERF2, SERPINA3, SET, SFN, SH3BGRL3, SIVA1, SKP1, SLC1A5,
SLC25A29, SLIRP, SLPI, SMIM22, SMS, SNCG, SNRNP25, SNRPA1, SNRPB, SNRPD1, SNRPD2, SNRPD3, SNRPE, SNRPG, SOD1, SPTLC2, SQOR, SQSTM1, SRSF1, SRSF3, SSR3, SSR4, STARD10, STMN1, STOM,
STRA13, STUB1, SUB1, SYAP1, TACSTD2, TARDBP, TAX1BP3, TBCA, TCEAL4, TFF3, THRAP3, TMA7, TMED3, TMEM219, TMEM265, TMSB10, TMSB4X, TNFAIP2, TNFRSF12A, TOMM7, TPI1, TPM3, TPRN, TPT1, TRIB3,
TSPAN15, TXN, UBA52, UBC, UBE2I, UBE2L3, UBE2T, UBL5, UQCR10, UQCR11, UQCRB, UQCRC2, UQCRQ, VAMP8, VDAC3, VOPP1, VTI1B, XRCC5, XRCC6, YWHAB, YWHAE, ZNF703, ZNRF1
